Organism: Homo sapiens
Source: CM4AI KOLF21J CRISPRi Gene Perturbation Atlas, Harmonizome

Up-regulated genes (312):
AACS, ABCB1, ACRBP, ADAMTS20, ANKK1, ANKRD55, APIP, APOL1, APOL3, AQP1, ARF6, ARGFX, ASAH1, ASAH2, ASIC4, ATIC, B3GNT6, BCL6B, BLTP3A, C19orf67, C1QTNF9B, C1R, C20orf202, C22orf42, C2CD4A,
C2CD4D, C2orf78, C2orf80, CABCOCO1, CATSPERT, CCDC121, CCDC159, CCDC69, CD177, CD34, CD79A, CEP41, CES3, CFAP119, CFAP20, CFAP52, CFAP96, CFD, CHLSN, CHRNB3, CHRND, CIAO1, CKM, CNPY3, CNTFR,
CNTNAP3, CORO1C, CPEB3, CPO, CRHBP, CRYGS, CSTL1, CTBP2, CYBB, CYP2D6, DACT3, DHX15, DIO1, DMP1, DNAAF19, DNAI1, DOK2, DPY19L4, ELFN2, ENTPD3, ERH, ERN1, ETV2, EVA1A, F2,
FAAH2, FAM177B, FAM209A, FAM221B, FAN1, FANCG, FANK1, FBXO15, FCER1G, FCRL5, FCRL6, FGF16, FRG2C, FSTL4, GABRB1, GARIN6, GFRA2, GGN, GH2, GIMAP4, GIP, GLIS3, GMFB, GNAI2, GNG13,
GNG8, GPER1, GPR146, GPR22, GPR37L1, GPR45, GUCY1A1, GZMM, H2BK1, H3-7, HBB, HERC1, HERPUD2, HLA-A, HLA-DQB1, HMSD, HSPBAP1, HTR1B, ICAM1, IGF1, IGFBP7, IL16, IL17REL, IL1B, IL25,
IL5RA, IMPG2, IQSEC3, ITGA10, ITGAM, IZUMO4, JAML, KCNE2, KCNJ16, KIAA1958, KLHDC1, KLHL35, KPNA7, LAG3, LCN12, LDHAL6B, LGR5, LHFPL7, LMCD1, LOC112694756, LOC124900192, LOC124906892, LRRC74A, LYG2, LYL1,
MEI1, MINDY4B, MIP, MLXIP, MMAA, MMP20, MOCOS, MPL, MRPL48, MRPS31, MS4A4E, MSTO1, MTHFR, MTMR6, MUC13, MYEOV, MYRF, N4BP1, NEDD4L, NEU4, NKAIN4, NLRP10, NLRP14, NOG, NOX1,
NPAP1, NPAS2, NPB, NR1D1, NR2F2, NR5A1, NREP, NRN1, NT5E, NXPH3, NYX, OOSP3, OPRM1, OR10A2, OR51B5, OR52E5, OR52K1, OR56A4, OR56B2, OR8D4, OVCH1, P2RY11, P2RY8, PAPOLB, PCDHAC2,
PCDHB4, PCDHGA2, PCDHGA7, PDCD10, PDF, PEX5, PFKFB1, PGBD1, PGM3, PGP, PHOX2A, PIK3C2G, PLET1, PLIN1, POLR1G, PRODH, PROZ, PRR36, PRRT1B, PRRT3, PRSS53, PSMA8, PTGFR, PXT1, RARA,
REM2, RETNLB, RIMBP2, RNASE6, RNF6, RPA4, S100G, SCGB1A1, SELE, SELPLG, SERPINB3, SGCE, SH3D19, SHCBP1L, SHISA5, SHISAL1, SIX6, SLC14A1, SLC22A16, SLC28A2, SLC35B1, SLC5A7, SLC6A3, SMARCA4, SMIM38,
SPNS2, SRGAP2C, STAC3, STRN, SUSD2, TBX10, TCAP, TCHH, TGFB3, TGM1, THAP12, THBS3, THPO, TM4SF19, TMC2, TMEM225B, TMPRSS13, TMPRSS4, TMPRSS6, TNFAIP6, TNFRSF1B, TNFSF10, TNFSF15, TRIM60, TRPM2,
TTC16, TTC21A, TTPAL, TUBAL3, TUBB1, TXNDC2, TXNRD1, UNC13C, UNC93A, UROS, VASN, VENTX, VSTM2L, VWA3A, VWA7, VWF, VXN, WEE2, WNT16, WNT4, XKR3, YY2, ZAP70, ZBED6, ZIC4,
ZMYND10, ZNF132, ZNF202, ZNF257, ZNF284, ZNF416, ZNF525, ZNF534, ZNF575, ZNF576, ZNF648, ZNF844

Silenced gene: TPSG1
